# DGKD

Organism: Homo sapiens
Source: Enrichr library LINCS L1000 CRISPR KO Consensus Sigs
Set type: genes differentially expressed after knockdown, knockout, mutation or overexpression of the named gene
Resource: https://maayanlab.cloud/sigcom-lincs/#/Download

Up-regulated or higher (242):
FKBP11, GPX3, CDK14, SOAT1, SOX9, HGS, KCNN4, SCGB1A1, GRB7, ALAS2, P4HB, ABCG1, TNIP1, SLC38A6, DEGS1, ABCC4, TMX4, XBP1, KRT81, TCN1, DEPP1, CHRDL1, ALKBH1, PCTP, HDAC9,
AQP3, MSLN, PDZK1IP1, CALML5, TOM1L1, SRGN, PRR4, TRIM2, OFD1, GULP1, SLC27A2, COCH, PCGF2, TCIM, WT1, MAP4K4, S100A9, CST7, PCNA, ZMYM2, SOCS2, LYPD1, SPR, MUC16, TPM2,
SH3BGRL, DCXR, NOP56, RETREG3, INPP4B, TRIB2, PHLDA2, AKAP12, SMC1A, CRYBG1, FXYD2, MUC5AC, SLC3A1, RNASE2, HAT1, CLDN10, HSPA6, TM9SF3, KAT2B, REG1A, PGAP3, ODC1, TSEN2, ACTG2, VDR,
CETN2, PSMD11, SPOP, JAG1, ITGA3, PSPH, KL, RSAD1, TNFAIP8, NUDT9, PODXL, AGTR1, ARID5B, TBC1D8, ARL4A, MMP10, GNPTAB, FOXK2, B4GALT5, PRTN3, AMDHD2, PSMF1, COPS7A, RBPMS, HOXB7,
CCL5, SEZ6L2, AGR2, CPA3, AHSP, ETNK1, FHOD1, GPRC5C, KLK2, ACE2, GEM, MED24, NSFL1C, CYBC1, PSMD3, KANK1, SPRED2, PRG2, TM4SF1, CRNKL1, GALNT14, HSPB1, SLC44A4, PTPRK, MYH11,
PCK1, PRSS21, SLC4A1, RBM38, UCHL1, IDO1, PCOLCE2, FAM222B, LMO4, CUTA, BLVRB, SLURP1, NKG7, APOD, NME4, KAT7, RARRES1, ZNF217, CEBPZ, EMC3, LXN, EPB42, BPGM, VOPP1, PGC,
DEFB1, VGLL4, GSDMB, HOXB2, CANT1, OGFOD3, MPO, NSDHL, SLC35F2, GYPC, PLA1A, POF1B, TBC1D31, CELSR1, TUBA1A, GALNT3, IRF8, CLU, DHRS11, INAVA, PIP4K2C, TLK1, TMC5, CX3CL1, HBD,
CITED2, XK, JMJD6, ORC1, TENT5C, SLC22A4, RGS1, CSNK2A1, CTSC, KLF1, E2F2, NEDD9, MCAM, DAXX, MMP1, GPATCH8, COL4A1, PDZK1, PLN, DPP4, AMZ2, NPY1R, PPOX, RRAD, TPSB2,
JCHAIN, FLNA, SIK1, CRISP3, CDC42EP3, PTK2, PSPC1, RFC2, NFE2, ELANE, YBX3, ABI2, SORBS1, BBOX1, ACLY, RABEP2, TIMP4, PEX6, NTS, NME3, HSPA1A, AZU1, TOB1, CDKN2A, SORBS3,
SYNE2, TPSAB1, CYP1B1, SLC15A2, SEMA3F, SIRT7, CYP4B1, MSMB, CDS2, CREB3L1, CLTA, ATOX1, LPL, PKD2, LGALS3, TMEM131, SNRPB

Down-regulated or lower (248):
PKIA, ZFPM2, SKP2, CX3CR1, MTUS1, RNASET2, KLF7, PCP4, SV2C, SLCO2B1, PLEKHB1, NELL2, REEP1, ZWILCH, SLC26A3, DLD, CLDN7, ISLR, BTBD3, ISG15, SYT1, MLLT3, PRKACB, RBFOX1, TMEM176A,
NCAM1, ANK2, NDN, RDX, RFC5, ADAM10, ID1, ABHD6, FAM171A1, AOPEP, DCN, KYNU, ZNF91, GPSM2, LYPLA1, ADD3, FPR1, CXCL8, HMGCS1, CDH2, LPAR1, GPNMB, NR1D2, TPM3, HPGD,
AMOTL2, ABAT, SLCO1B3, FNBP1, CEP57, SPIN1, CRABP1, SCGB1D2, IFI27, NMU, SELENOP, STMN2, ETNPPL, NRN1, PRDX2, MYOT, NIT1, MB, FGF9, LGR5, DLK1, PTN, KCNJ2, CKM, UGT2B28,
SERPINI1, EGR2, FXYD1, MARCKS, CCL4, STAT1, MAGEA6, NEBL, EIF5A, ABLIM1, SYNDIG1, MAPRE2, ARHGAP32, ASPN, EPB41L4B, DLG1, CDA, MAPK6, KRT19, CHI3L2, MXRA5, CD302, KLHL41, TAGLN3, NAV2,
ZMIZ1, SLC38A1, PCSK6, TMEM41B, PCDH17, CYB5R2, TNNC1, GOLGA8A, PLA2G2A, UGT2B17, SDC2, NUSAP1, RYR1, SC5D, LEPR, MYBPC1, MAOA, HMGCS2, ANXA10, HS3ST1, MYL2, EPHA3, SCUBE2, PEG10, STC2,
RETREG1, MYL1, TSC22D2, EMP1, FABP7, SCD, PGAM1, FST, CTNND1, DNAJB6, ALOX5, ARPC5, TNNT1, COL14A1, TRIB3, DACT1, GBP1, FIS1, PTPRD, TTN, KCNS3, LGALS3BP, SFRP4, PTGER4, SERPINF1,
AHR, PPIF, HSD17B2, SLN, GPR37, CAP2, IFRD2, QKI, GATM, FTH1, TOMM20, COLEC12, CEMIP, GREM2, VSNL1, DHRS2, SORL1, ETFA, CD14, RUNX1T1, OPHN1, CPS1, SCGB2A2, ELAVL4, CPE,
LUM, ACKR3, HACD3, RPS6KA5, MAP1B, THBS4, MT1E, MMP2, ACTA1, MAGEA3, KIF1A, S100P, GPC3, DOCK9, TMEM176B, SHTN1, LIMCH1, CFI, MT1M, CCNB1, TPD52, CSRP2, SLC17A6, MFAP5, SLC7A11,
TENT5A, CTSK, GCH1, MAB21L2, BEX4, GTPBP8, TIMP3, ANGPTL2, SELENOW, GNAS, PON3, AKR1C2, WSB2, CALCA, SLIT2, NDRG2, TNNI1, IFITM1, ACTC1, RBP1, DST, NTRK2, RTN2, TNNI2, FBLN5,
CLEC7A, PVALB, CCP110, DSP, PSD3, NEFM, PEG3, IRS1, ALCAM, BEX3, PBK, SERPINA3, ZIC1, NAMPT, SORD, COMP, SCG5, SCAMP1, GAS7, TNNC2, SGCD, CADM1, ATP2A2
